# CPC015 A549 24H-naloxone benzoylhydrazone-10.0

Organism: Homo sapiens
Source: Enrichr library LINCS L1000 Chem Pert
Set type: genes differentially expressed after treatment with a drug or compound
Resource: https://clue.io/

Up-regulated or higher (60):
- SOS2 (SOS Ras/Rho guanine nucleotide exchange factor 2)
- ATRAID (all-trans retinoic acid induced differentiation factor)
- CYP1A2 (cytochrome P450 family 1 subfamily A member 2)
- APOE (apolipoprotein E)
- BAIAP2 (BAR/IMD domain containing adaptor protein 2)
- RSU1 (Ras suppressor protein 1)
- NPRL3 (NPR3 like, GATOR1 complex subunit)
- CYTH1 (cytohesin 1)
- ING1 (inhibitor of growth family member 1)
- SOX11 (SRY-box transcription factor 11)
- WSB2 (WD repeat and SOCS box containing 2)
- ADH5 (alcohol dehydrogenase 5 (class III), chi polypeptide)
- FOXF1 (forkhead box F1)
- PAGR1 (PAXIP1 associated glutamate rich protein 1)
- ITGA5 (integrin subunit alpha 5)
- LGI1 (leucine rich glioma inactivated 1)
- PHGDH (phosphoglycerate dehydrogenase)
- ARID5B (AT-rich interaction domain 5B)
- DBP (D-box binding PAR bZIP transcription factor)
- PLS1 (plastin 1)
- WNT7A (Wnt family member 7A)
- CCDC25 (coiled-coil domain containing 25)
- FRZB (frizzled related protein)
- RASGRF1 (Ras protein specific guanine nucleotide releasing factor 1)
- NAXD (NAD(P)HX dehydratase)
- ADAP1 (ArfGAP with dual PH domains 1)
- CCDC144A (coiled-coil domain containing 144A)
- USP14 (ubiquitin specific peptidase 14)
- ATP6V0E1 (ATPase H+ transporting V0 subunit e1)
- GLUL (glutamate-ammonia ligase)
- CCKBR (cholecystokinin B receptor)
- ABCC8 (ATP binding cassette subfamily C member 8)
- PKP3 (plakophilin 3)
- APOBEC3A (apolipoprotein B mRNA editing enzyme catalytic subunit 3A)
- H1-10 (H1.10 linker histone)
- NIPSNAP1 (nipsnap homolog 1)
- LOC100499177
- APOBEC3B (apolipoprotein B mRNA editing enzyme catalytic subunit 3B)
- ZNF451 (zinc finger protein 451)
- BTF3P11 (basic transcription factor 3 pseudogene 11)
- TRIM13 (tripartite motif containing 13)
- ADRA2A (adrenoceptor alpha 2A)
- HNRNPH2 (heterogeneous nuclear ribonucleoprotein H2)
- TCAF1 (TRPM8 channel associated factor 1)
- DPH2 (diphthamide biosynthesis 2)
- HSPA1A (heat shock protein family A (Hsp70) member 1A)
- DRAP1 (DR1 associated protein 1)
- NTRK2 (neurotrophic receptor tyrosine kinase 2)
- CREBBP (CREB binding lysine acetyltransferase)
- KAZN (kazrin, periplakin interacting protein)
- ITGA6 (integrin subunit alpha 6)
- CD58 (CD58 molecule)
- EPB41L2 (erythrocyte membrane protein band 4.1 like 2)
- DNAH3 (dynein axonemal heavy chain 3)
- ECHDC2 (enoyl-CoA hydratase domain containing 2)
- C11orf71 (chromosome 11 open reading frame 71)
- IKZF1 (IKAROS family zinc finger 1)
- EAPP (E2F associated phosphoprotein)
- INF2 (inverted formin 2)
- SLC25A4 (solute carrier family 25 member 4)

Down-regulated or lower (54):
- TRPM3 (transient receptor potential cation channel subfamily M member 3)
- PRUNE1 (prune exopolyphosphatase 1)
- IL6ST (interleukin 6 cytokine family signal transducer)
- CARMIL1 (capping protein regulator and myosin 1 linker 1)
- GP9 (glycoprotein IX platelet)
- AKT1 (AKT serine/threonine kinase 1)
- SH3BP5 (SH3 domain binding protein 5)
- FERMT2 (FERM domain containing kindlin 2)
- HK1 (hexokinase 1)
- GAS2 (growth arrest specific 2)
- ACTL6B (actin like 6B)
- LAMB4 (laminin subunit beta 4)
- FDFT1 (farnesyl-diphosphate farnesyltransferase 1)
- ANO2 (anoctamin 2)
- C6orf62 (chromosome 6 open reading frame 62)
- HSPG2 (heparan sulfate proteoglycan 2)
- BRD3OS (BRD3 opposite strand)
- PROS1 (protein S)
- HDC (histidine decarboxylase)
- HHLA1 (HHLA1 neighbor of OC90)
- CAPZB (capping actin protein of muscle Z-line subunit beta)
- GYS1 (glycogen synthase 1)
- GAPDH (glyceraldehyde-3-phosphate dehydrogenase)
- ASAP2 (ArfGAP with SH3 domain, ankyrin repeat and PH domain 2)
- TSPAN4 (tetraspanin 4)
- CMAS (cytidine monophosphate N-acetylneuraminic acid synthetase)
- PLSCR2 (phospholipid scramblase 2)
- CRB1 (crumbs cell polarity complex component 1)
- SLC29A1 (solute carrier family 29 member 1 (Augustine blood group))
- CDT1 (chromatin licensing and DNA replication factor 1)
- NUP62 (nucleoporin 62)
- CIAO3 (cytosolic iron-sulfur assembly component 3)
- CEP135 (centrosomal protein 135)
- CDHR1 (cadherin related family member 1)
- XBP1 (X-box binding protein 1)
- SYNRG (synergin gamma)
- IGHM (immunoglobulin heavy constant mu)
- MFNG (MFNG O-fucosylpeptide 3-beta-N-acetylglucosaminyltransferase)
- SRPK3 (SRSF protein kinase 3)
- CLEC16A (C-type lectin domain containing 16A)
- CDKN2D (cyclin dependent kinase inhibitor 2D)
- ADAM22 (ADAM metallopeptidase domain 22)
- SLC38A6 (solute carrier family 38 member 6)
- DYRK1B (dual specificity tyrosine phosphorylation regulated kinase 1B)
- ACSF2 (acyl-CoA synthetase family member 2)
- CTTN (cortactin)
- PIGF (phosphatidylinositol glycan anchor biosynthesis class F)
- NPC1 (NPC intracellular cholesterol transporter 1)
- ERBB3 (erb-b2 receptor tyrosine kinase 3)
- CTLA4 (cytotoxic T-lymphocyte associated protein 4)
- NR3C1 (nuclear receptor subfamily 3 group C member 1)
- ABCA6 (ATP binding cassette subfamily A member 6)
- ERLIN1 (ER lipid raft associated 1)
- DIRAS3 (DIRAS family GTPase 3)
